# Menadione_SW 1088

Organism: Homo sapiens
Source: Harmonizome dataset Tahoe Therapeutics Tahoe 100M Perturbation Atlas
Set type: drug perturbation
Association: gene-drug perturbation associations by differential expression of gene following drug perturbation
Measurement: gene expression by RNA-seq

Menadione perturbation in SW 1088 cell line (Tahoe Therapeutics)

Increased expression (100):
- ZC3HAV1 (zinc finger CCCH-type containing, antiviral 1)
- NAMPT (nicotinamide phosphoribosyltransferase)
- MYH9 (myosin heavy chain 9)
- CYP1B1 (cytochrome P450 family 1 subfamily B member 1)
- MEF2A (myocyte enhancer factor 2A)
- ERRFI1 (ERBB receptor feedback inhibitor 1)
- ARRDC3 (arrestin domain containing 3)
- CADM1 (cell adhesion molecule 1)
- ELL2 (elongation factor for RNA polymerase II 2)
- ZNF292 (zinc finger protein 292)
- HNRNPA2B1 (heterogeneous nuclear ribonucleoprotein A2/B1)
- CEMIP (cell migration inducing hyaluronidase 1)
- GBE1 (1,4-alpha-glucan branching enzyme 1)
- SEPTIN9 (septin 9)
- MED13L (mediator complex subunit 13L)
- PRELID2 (PRELI domain containing 2)
- SMAD3 (SMAD family member 3)
- PGK1 (phosphoglycerate kinase 1)
- SUCO (SUN domain containing ossification factor)
- PTPN14 (protein tyrosine phosphatase non-receptor type 14)
- REV3L (REV3 like, DNA directed polymerase zeta catalytic subunit)
- NRXN3 (neurexin 3)
- ANLN (anillin, actin binding protein)
- NFAT5 (nuclear factor of activated T cells 5)
- PSD3 (pleckstrin and Sec7 domain containing 3)
- LGALS3 (galectin 3)
- FAM13A (family with sequence similarity 13 member A)
- PCM1 (pericentriolar material 1)
- SHB (SH2 domain containing adaptor protein B)
- ITGB1 (integrin subunit beta 1)
- YWHAQ (tyrosine 3-monooxygenase/tryptophan 5-monooxygenase activation protein theta)
- SRGAP1 (SLIT-ROBO Rho GTPase activating protein 1)
- FXR1 (FMR1 autosomal homolog 1)
- ITM2B (integral membrane protein 2B)
- TXNRD1 (thioredoxin reductase 1)
- CCDC14 (coiled-coil domain containing 14)
- DENND1A (DENN domain containing 1A)
- FTO (FTO alpha-ketoglutarate dependent dioxygenase)
- HNRNPU (heterogeneous nuclear ribonucleoprotein U)
- TAF15 (TATA-box binding protein associated factor 15)
- HOOK2 (hook microtubule tethering protein 2)
- ZEB1 (zinc finger E-box binding homeobox 1)
- PRRC2C (proline rich coiled-coil 2C)
- DYRK1A (dual specificity tyrosine phosphorylation regulated kinase 1A)
- UBR5 (ubiquitin protein ligase E3 component n-recognin 5)
- MTDH (metadherin)
- CDK17 (cyclin dependent kinase 17)
- MAP3K2 (mitogen-activated protein kinase kinase kinase 2)
- SEC23A (SEC23 homolog A, COPII component)
- SEC24A (SEC24 homolog A, COPII component)
- FAM20C (FAM20C golgi associated secretory pathway kinase)
- FNDC3B (fibronectin type III domain containing 3B)
- OSBPL9 (oxysterol binding protein like 9)
- PHF21A (PHD finger protein 21A)
- RBM39 (RNA binding motif protein 39)
- USP9X (ubiquitin specific peptidase 9 X-linked)
- RNF213 (ring finger protein 213)
- TM9SF3 (transmembrane 9 superfamily member 3)
- TFG (trafficking from ER to golgi regulator)
- MDM2 (MDM2 proto-oncogene)
- PHC2 (polyhomeotic homolog 2)
- YWHAG (tyrosine 3-monooxygenase/tryptophan 5-monooxygenase activation protein gamma)
- HMGB2 (high mobility group box 2)
- DENND4C (DENN domain containing 4C)
- SSBP2 (single stranded DNA binding protein 2)
- SLC7A11 (solute carrier family 7 member 11)
- TNFRSF10B (TNF receptor superfamily member 10b)
- PUM2 (pumilio RNA binding family member 2)
- NAP1L1 (nucleosome assembly protein 1 like 1)
- HPCAL1 (hippocalcin like 1)
- STAT3 (signal transducer and activator of transcription 3)
- SYNE2 (spectrin repeat containing nuclear envelope protein 2)
- UBAP2L (ubiquitin associated protein 2 like)
- ANKRD11 (ankyrin repeat domain 11)
- PPP4R3A (protein phosphatase 4 regulatory subunit 3A)
- RPL5 (ribosomal protein L5)
- IFIT3 (interferon induced protein with tetratricopeptide repeats 3)
- OS9 (OS9 endoplasmic reticulum lectin)
- PLOD2 (procollagen-lysine,2-oxoglutarate 5-dioxygenase 2)
- NFE2L2 (NFE2 like bZIP transcription factor 2)
- CUL3 (cullin 3)
- DDX6 (DEAD-box helicase 6)
- PTPRG (protein tyrosine phosphatase receptor type G)
- KMT2E (lysine methyltransferase 2E (inactive))
- KDM6A (lysine demethylase 6A)
- ARFGEF2 (ARF guanine nucleotide exchange factor 2)
- POU2F1 (POU class 2 homeobox 1)
- RAB8B (RAB8B, member RAS oncogene family)
- GIGYF2 (GRB10 interacting GYF protein 2)
- RBM25 (RNA binding motif protein 25)
- C2orf42 (chromosome 2 open reading frame 42)
- WDR43 (WD repeat domain 43)
- SAMD4A (sterile alpha motif domain containing 4A)
- PPP1CB (protein phosphatase 1 catalytic subunit beta)
- EIF4G2 (eukaryotic translation initiation factor 4 gamma 2)
- SLC35F5 (solute carrier family 35 member F5)
- WDPCP (WD repeat containing planar cell polarity effector)
- RERE (arginine-glutamic acid dipeptide repeats)
- CIRSR (corepressor of RBPJ and splicing regulator)
- PRKAA1 (protein kinase AMP-activated catalytic subunit alpha 1)

Decreased expression (100):
IGFBP3, TMSB10, VIM, TGFBI, GAPDH, MT2A, FN1, SPARC, EGFR, LOX, HLA-B, TIMP3, MAP1B, F3, COL6A3, HSPA5, P4HB, FTL, GFPT1, HSP90B1, CDH13, STC1, PTMA, LOXL2, ENO1,
CALU, CALR, TMEM158, P4HA2, HLA-C, AHNAK, CXCL8, IL6, ACTG1, IGFBP7, TPT1, SDC4, TFPI, MARCKS, ITGA3, ASAP1, HLA-A, TPM4, SOD2, RPS6, MYADM, SERPINE2, MT1X, COL1A2, TMEM165,
LDHA, SLC25A37, H3-3B, S100A10, RND3, GNAS, PLOD1, PKM, NDRG1, AGO3, SERPINE1, RABGEF1, ZNF395, PTPRA, CANX, RPS8, S100A9, FLOT1, SEC24D, TMEM263, LOC112694756, TTC3, CCNI, ADM, VCL,
COL6A1, COPB2, PPFIBP1, ZMYND8, CAVIN1, VDAC1, ROBO1, LRRFIP1, TMED9, B2M, GARS1, SEPTIN2, PFN1, SRSF11, TM4SF1, RRBP1, HYCC1, MAP4, LMNA, HMGA2, TIMP1, CAV1, GPR173, HERC4, BLZF1
